Organism: Homo sapiens
Source: Enrichr library LINCS L1000 Chem Pert
Set type: genes differentially expressed after treatment with a drug or compound
Resource: https://clue.io/

Up-regulated or higher (135):
ADH1B, ADIRF, AKAP9, ALDH1A2, ALDH5A1, ANOS1, APLP2, AQP1, ATP2C1, ATRAID, BCL11A, BEX3, BLTP2, BSCL2, CD47, CFD, CHAC1, CLIC1, CLU, COL3A1, COL4A5, COLEC12, COXFA4L2, CRTAP, CSTA,
CXADR, CXCL10, DDOST, DHCR24, DNAJC12, DNPH1, DSE, DUSP1, EGFL6, EGR1, EHMT2, EIF5A, ENPEP, FBLN1, FGFR3, FOLR1, FOS, FOSB, FOXF1, GDF15, GHR, GPM6A, GRN, GUSBP3, H1-2,
H2BC5, H4C8, HGF, HIP1, HLA-DQA1, HMGN5, IER3, IFI27, IFITM1, IFITM2, ISYNA1, ITM2A, KCNJ2, KRT13, KRT19, LAMP2, LAMP3, LDB2, LEF1, LOC100272216, LRRC17, LTBP1, LY6E, MAGEA3, MAGEA6,
MAN2B1, MDFIC, MDM2, MEIS1, METRN, MINDY1, MMP9, MSX1, NEBL, NR4A1, NR4A2, NTS, OLFM4, P4HA1, PERP, PIGT, PIR, PLAT, PLD3, POMGNT1, PRKAR2B, PRR7, PSMB9, RAI2, RBP1,
RCN2, REL, RHOBTB3, RSAD2, SCG2, SCGB1A1, SEL1L3, SELENBP1, SELENOP, SERPING1, SIK1, SLC35A3, SLC39A6, SPP1, SSR4, STC1, SYT1, TCF4, TENT5A, TFPI, TMBIM6, TMEM158, TMEM47, TMSB15A, TPBG,
TSPAN12, TSPAN7, TTC3, TYROBP, WNT5A, WWP1, XAF1, YME1L1, ZBTB35, ZBTB38

Down-regulated or lower (124):
TCN1, CLTA, PLK1, DIPK1A, S100A8, FHL2, TSPYL5, KRT6B, ELF5, KRT14, SYNCRIP, CCNA2, PAX8, SPINK1, ZFP36L2, CDC20, CDC42EP3, UAP1, MYBPC1, RNPS1, SCRG1, IRS2, XBP1, TENT4A, TOP2A,
COMP, UBAP2, H2AX, TXLNA, KLK10, IDH3B, PHF20, PCNA, SDC4, CHIC2, SFRP1, ACSL3, HMOX1, ATAD2, ACSL1, ZBTB18, NOP56, PLPP3, PFKP, CSNK1D, TUBB3, CD24, NFIB, RAB29, NRN1,
GINS2, ACD, CCNB2, CALML5, PARP2, TIMM9, USP22, HMGCS1, INSIG1, DNAJB1, CANT1, HOXC10, WDR82, TUBB2A, AK4, SERPINB2, KLK6, RARRES1, PDE4B, NEB, NXN, KCNJ16, TUBA4A, MKI67, SPOCK1,
CENPU, WDR45B, RAE1, GABRP, MARCKSL1, RFTN1, FABP7, GATA3, USP1, GTPBP8, PIK3CD, VDAC1, FOSL1, CCT5, TFAP2B, MAL, GINS1, TMX4, TYMS, IDI1, LTF, PUF60, PEG10, VPS37B, IL1R2,
KRT7, HSPA6, FZD7, IER5, HSPA8, TFAP2C, TUBB4B, KLK11, VCAN, BIN1, JCHAIN, PNP, HOXA10, ATP1B1, UPP1, MELK, KLK5, NUP62, PROM1, UBE2C, PACSIN2, AUTS2, HOXA5, LPIN1

Set: LJP007 HA1E 24H-dinaciclib-3.33
